LJP006 HME1 24H-alvocidib-3.33
Homo sapiens, Enrichr library LINCS L1000 Chem Pert

Set type: genes differentially expressed after treatment with a drug or compound
Resource: https://clue.io/

Up-regulated or higher (114):
ACKR3, ADA2, ADCY7, ADD3, ADH1B, ALDH2, ALDH5A1, AMFR, AOC1, AQP1, ATF3, ATP2B2, BAG2, BLNK, BTG2, CADM1, CCL8, CD4, CD84, CFD, CLEC7A, CLU, COL1A1, COL3A1, CREB1,
CTSZ, CXCL10, CYB5A, DENND2D, DMXL2, EGFL6, EGR1, EIF5A, EPHB2, EPHX1, FABP6, FAM149A, FBLN1, FCER1G, FGL2, FMO2, FOSB, GLT8D2, GPM6A, GPNMB, GPRASP1, GPX3, GRN, GUCY1A1, GUSBP3,
HRG, HSPB8, IDS, IER3, IFITM1, IGFBP3, ISG15, ITFG1, ITPR1, LGALS3BP, LRRC17, LTBP1, MAOA, MATN2, MDFIC, ME1, MEF2C, MLLT11, MMP1, MXI1, NGRN, NOS3, NOTCH3, NR4A1, NR4A2,
NTS, NUPR1, OVGP1, PLBD1, PLVAP, POLR2I, PPT1, PTN, PTPRD, QPRT, RAB25, RBP1, REG1A, RGS5, RHOBTB3, RNASET2, RSAD2, SCD5, SCNN1A, SEL1L3, SERPINA5, SERPINF1, SFRP4, SLC15A2, SLC39A6,
SNX10, STC1, TCF4, TCFL5, TFPI, TMOD1, TNFSF10, TPGS2, TPMT, TSPAN7, TYROBP, VNN1, VTCN1, ZNF91

Down-regulated or lower (83):
KRT7, TLE1, KLK5, UBE2C, KIF20A, PDE4B, LTF, SOX9, ANXA3, UPP1, ARNT2, FOSL1, KRT14, SERPINB5, IVNS1ABP, FHL2, DKK1, S100P, KRT23, EFNB2, POU2AF1, CAB39, LDLR, PACSIN2, ATP1A1,
MAFF, TUBA4A, WEE1, MKI67, TFF1, NNMT, DDIT4, SDC4, GLOD4, EIF6, TM4SF1, ACTN1, ARHGAP29, PDGFA, NFIL3, PTX3, TIMM9, SPRY2, CDC20, MYC, TXLNA, SGK1, CXCL14, FOXO3, CCNA2,
MRPL15, USP22, DUSP6, SFN, IRS2, TRAM2, CCNB2, MAPKAPK2, INHBB, AHNAK2, TIPARP, TFAP2C, MYBPC1, TYMS, HSPH1, CKS2, DNAJB1, TCN1, ITGA6, CA2, HSPA8, PCNA, MYO10, GABRP, TGFBR2,
NFIB, ZFP36L2, PPP3CA, PSD3, KRT15, PHLDA1, BAG3, CDC42EP3
